Organism: Homo sapiens
Source: Harmonizome dataset CMAP Signatures of Differentially Expressed Genes for Small Molecules
Set type: small molecule perturbation
Association: gene-small molecule associations by differential expression of gene following small molecule perturbation
Measurement: gene expression by microarray

Increased expression (98):
AP1S1, APOC1, ARMC9, BBS9, BMP1, BMP15, BPHL, C1orf56, CABP2, CASP10, CASP2, CCZ1B, CD59, CEP295, DDX3X, DGKI, EIF1, ENTPD1, EPHB6, EPM2A, FBXO41, FGGY, FLOT1, FST, G0S2,
GFPT1, GPR137, GPR19, HEMK2, INA, INPP5B, IQCK, ITFG2, ITM2B, KYNU, LOC157562, LPCAT4, LSM4, MAPK8, MCL1, MDM2, MED16, MED25, MGAT2, MLH3, NUMA1, OASL, OLAH, OSBPL2, PDE4DIP,
PKIG, PRAMEF11, PRDM1, PRKAA1, PRKAB2, PSD3, PTAFR, PTGS1, PTN, PTPN22, RAB6A, RBMS2, RHOD, RIGI, RPS6KA6, RRN3P1, RRP1B, RUFY3, SCAND2P, SCD, SFI1, SGSM2, SIL1, SIN3B, SLC7A1,
SLCO1C1, SMG6, SMUG1, SNAPC5, SPTB, STARD5, SV2A, TIAM1, TIMM22, TLE4, TMC7, TOE1, TSC22D2, ULBP2, ZBTB7C, ZNF174, ZNF423, ZNF444, ZNF493, ZNF675, ZNF747, ZNF85, ZNF862

Decreased expression (100):
- LIN37 (lin-37 DREAM MuvB core complex component)
- STBD1 (starch binding domain 1)
- RAD54L2 (RAD54 like 2)
- CD82 (CD82 molecule)
- CEP131 (centrosomal protein 131)
- ITGB7 (integrin subunit beta 7)
- NHERF1 (NHERF family PDZ scaffold protein 1)
- POP1 (POP1 ribonuclease P/MRP subunit)
- CYB5R1 (cytochrome b5 reductase 1)
- AIM2 (absent in melanoma 2)
- ARMC6 (armadillo repeat containing 6)
- NEU1 (neuraminidase 1)
- MEN1 (menin 1)
- ANKRD36 (ankyrin repeat domain 36)
- RASSF1 (Ras association domain family member 1)
- POMGNT1 (protein O-linked mannose N-acetylglucosaminyltransferase 1 (beta 1,2-))
- PKN1 (protein kinase N1)
- KIAA0753 (KIAA0753)
- VAT1 (vesicle amine transport 1)
- ZNF721 (zinc finger protein 721)
- SLC9A8 (solute carrier family 9 member A8)
- CISH (cytokine inducible SH2 containing protein)
- DAAM1 (dishevelled associated activator of morphogenesis 1)
- CST3 (cystatin C)
- MAGOHB (mago homolog B, exon junction complex subunit)
- CSF3R (colony stimulating factor 3 receptor)
- HRAS (HRas proto-oncogene, GTPase)
- BRMS1 (BRMS1 transcriptional repressor and anoikis regulator)
- MAP4K2 (mitogen-activated protein kinase kinase kinase kinase 2)
- ATAD3A (ATPase family AAA domain containing 3A)
- SARS2 (seryl-tRNA synthetase 2, mitochondrial)
- MFSD11 (major facilitator superfamily domain containing 11)
- ANAPC2 (anaphase promoting complex subunit 2)
- ERAP2 (endoplasmic reticulum aminopeptidase 2)
- HELZ (helicase with zinc finger)
- SHARPIN (SHANK associated RH domain interactor)
- NRGN (neurogranin)
- BBS7 (Bardet-Biedl syndrome 7)
- CD3D (CD3 delta subunit of T-cell receptor complex)
- TMEM183A (transmembrane protein 183A)
- BBC3 (BCL2 binding component 3)
- KPTN (kaptin, actin binding protein)
- DYM (dymeclin)
- TAF4B (TATA-box binding protein associated factor 4b)
- MRGBP (MRG domain binding protein)
- TAF15 (TATA-box binding protein associated factor 15)
- NPLOC4 (NPL4 homolog, ubiquitin recognition factor)
- PTCD2 (pentatricopeptide repeat domain 2)
- UBXN6 (UBX domain protein 6)
- ZNF787 (zinc finger protein 787)
- PMVK (phosphomevalonate kinase)
- RHBDF2 (rhomboid 5 homolog 2)
- PLEKHJ1 (pleckstrin homology domain containing J1)
- GJA1 (gap junction protein alpha 1)
- RPL23AP7 (ribosomal protein L23a pseudogene 7)
- TPRA1 (transmembrane protein adipocyte associated 1)
- ITGAL (integrin subunit alpha L)
- CLSPN (claspin)
- SLC39A7 (solute carrier family 39 member 7)
- PNPLA6 (patatin like domain 6, lysophospholipase)
- PCID2 (PCI domain containing 2)
- RBM42 (RNA binding motif protein 42)
- ZNF557 (zinc finger protein 557)
- MGMT (O-6-methylguanine-DNA methyltransferase)
- MRPL2 (mitochondrial ribosomal protein L2)
- LSP1 (lymphocyte specific protein 1)
- OSGEPL1 (O-sialoglycoprotein endopeptidase like 1)
- CWF19L1 (CWF19 like cell cycle control factor 1)
- BRPF1 (bromodomain and PHD finger containing 1)
- SKA1 (spindle and kinetochore associated complex subunit 1)
- ATP6V1H (ATPase H+ transporting V1 subunit H)
- LAMP5 (lysosome associated membrane protein 5)
- ABHD18 (abhydrolase domain containing 18)
- RAB8B (RAB8B, member RAS oncogene family)
- ZFTA (zinc finger translocation associated)
- SRD5A3 (steroid 5 alpha-reductase 3)
- MAPK12 (mitogen-activated protein kinase 12)
- GPSM3 (G protein signaling modulator 3)
- WT1-AS (WT1 antisense RNA)
- PES1 (pescadillo ribosomal biogenesis factor 1)
- DOK2 (docking protein 2)
- GFI1 (growth factor independent 1 transcriptional repressor)
- MXD3 (MAX dimerization protein 3)
- TSSC4 (tumor suppressing subtransferable candidate 4)
- UBQLN4 (ubiquilin 4)
- PAGR1 (PAXIP1 associated glutamate rich protein 1)
- RAB17 (RAB17, member RAS oncogene family)
- NUCB1 (nucleobindin 1)
- MBTD1 (mbt domain containing 1)
- METTL8 (methyltransferase 8, tRNA N3-cytidine)
- SCRIB (scribble planar cell polarity protein)
- U2AF1 (U2 small nuclear RNA auxiliary factor 1)
- LMNB2 (lamin B2)
- XPNPEP3 (X-prolyl aminopeptidase 3)
- ECH1 (enoyl-CoA hydratase 1)
- MYBBP1A (MYB binding protein 1a)
- TRMU (tRNA mitochondrial 2-thiouridylase)
- GSTM3 (glutathione S-transferase mu 3)
- CAPN15 (calpain 15)
- PAM16 (presequence translocase associated motor 16)

Gene set: androsterone-1296
